Organism: Homo sapiens
Source: Harmonizome dataset Tahoe Therapeutics Tahoe 100M Perturbation Atlas
Set type: drug perturbation
Association: gene-drug perturbation associations by differential expression of gene following drug perturbation
Measurement: gene expression by RNA-seq

Increased expression (100):
HSP90AA1 HSP90AB1 FTH1 ASPH NQO1 CXCL8 TXNRD1 YBX1 THSD4 DYNC1H1 ROBO2 ENO1 PDIA6 HSPD1 PABPC1 TOP2A HSP90B1 KYNU CCT5 AHNAK CYP1B1 CANX CITED2 PRKDC THBS1
FGB LDHA RPL4 ADGRG6 INPP4B SLC4A7 MAML3 EDIL3 TPM4 UBASH3B BIRC2 KCNQ5 SDC4 P4HB APLP2 BIRC3 MYOF CCT4 BABAM2 ARHGAP12 ANXA2 TPM3 BICC1 MTHFD2 DNMT1
TFPI2 ERO1A IL6 PDIA3 HNRNPC P3H2 MYL6 ZNF804A APOLD1 GLS2 AP2B1 CLU FGG XRCC5 TAGLN2 EEF1G PPIA NUCKS1 SEMA3A SLC38A2 AHR SOD2 NAP1L1 CCT6A FOSB
YWHAB FAM168A ZC3HAV1 ECT2 EFNA5 FHIT SRSF1 VDAC1 IFRD1 UTRN ANP32E TMED10 FGA SKP1 SUPT16H PTPN14 RRM2 CSDE1 TTC28 ETV3 CD109 SRGN FOS CALR MOK

Decreased expression (100):
MT2A, GRAMD1B, GAPDH, ZFAND3, PM20D1, TM4SF1, RPS2, IER3, EIF1, PFDN2, RTN4, PTP4A1, RBM39, PDE4D, ACTG1, MARK3, NR4A2, ITGB1, UBR5, DOCK5, SAMD4A, NFAT5, ARIH1, HSPA8, STC1,
VPS13B, ERRFI1, RPL23, AKAP12, MAP1LC3B, TMSB10, KIF5B, USP34, RPS12, ZNF207, RPL7, SIPA1L1, NCEH1, GLG1, CRIM1, BMP6, ARID1B, ITCH, SVIL, RHEB, RPS25, TSC22D2, MIS18BP1, MAPK8, SLC38A1,
PARD3, PITPNC1, ZSWIM6, BRD2, COXFA4L3, RPL19, NIPBL, FAM13B, WWOX, FAM168B, SRPK1, HIVEP2, S100A6, CCNY, ZEB1, NPLOC4, NCOA1, ATXN1, WAC, EXOC6B, NUMB, GOLT1B, MRTFA, RPS6KA5, CAMTA1,
MEMO1, RAD21, NFE2L2, BNIP3L, RPL38, SEMA3C, ABL2, EIF4A1, ATAD2B, MAP3K2, UPP1, TERF2IP, SPAG9, CYRIB, GPHN, RSRP1, HNRNPH1, PLEKHB2, RAB10, RPL36A, KCMF1, CTNND1, GABARAPL1, SLC2A3, MATR3

Gene set: Sulfatinib_NCI-H2030
Sulfatinib perturbation in NCI-H2030 cell line (Tahoe Therapeutics)
